Organism: Homo sapiens
Source: Harmonizome dataset CM4AI KOLF21J CRISPRi Gene Perturbation Atlas
Set type: gene perturbation
Association: gene-gene perturbation associations by differential expression of gene A following perturbation of gene B
Measurement: gene expression by RNA-seq

Increased expression (312):
SEPTIN1, PGBD4, ZNF184, ANKRD37, HLA-DRA, SLC24A5, OLFML1, PNMT, C16orf54, CDH12, THOP1, CD82, TMEM81, SPTLC3, MYCN, MASP1, WDR64, SACK1A, H4C1, NEMP2, FRZB, PRDM15, TMPRSS11E, YY2, IGFBP5,
RHEBL1, GNG3, DNAH17, CFAP74, N4BP2L1, BSG, ADGRL4, HLA-F, JAG2, DRD4, PRG4, ZFP69B, SPDYE3, PIK3AP1, LMNB1, CYB5A, BLMH, DUOX1, ARRDC3, CYB5R1, SUCLA2, RASL10B, GRHL1, BTN3A3, FAM167A,
WDR5B, TNFAIP6, FBXO4, USP13, HLF, USH1G, NOL4, SPAG17, PIGM, B3GNT4, CCDC39, FAM89A, CR2, C2orf80, ENPP3, KCNE4, FABP6, OLFM3, BTLA, NOXO1, KCNJ3, GSTM2, PDZD7, DGAT2L6, ZBTB47,
SERPINE3, SERPINE1, ZNF888, MRPL53, LRCH1, PCDHB1, DDR2, PTX3, PPARG, EGFL8, EFNA3, CYTIP, LIN37, CRB2, CRB1, CATSPERQ, NDST2, ADAM33, ZBTB49, ZC3H11C, CCER2, LIN9, SCN4B, HEY1, DUSP1,
DPP8, TSEN2, ASPNAT, TBC1D30, VDAC1, SDCBP2, BCO2, FRMD4A, STAC3, STAC2, DPY19L2, TUBGCP3, STAT3, IL6ST-DT, SAXO4, LOC124904542, H2BC18, H3C10, MEIOSIN, H2BC13, RNF227, PIERCE2, MSANTD5, MINAR1, PHETA1,
MINDY4, PNMA8A, PLPP6, UNC80, BEST1, LGSN, LYSMD2, ZSWIM3, FAM43B, LCAT, SNX22, PCDHB11, WDR31, IFIT1, PTPRG, PEX2, TOLLIP, EFHB, PITPNM2, PTPRR, ERAS, HEMK1, TMEM235, SUMO1, FRK,
SAMD10, ABHD11, SRP9, VCX3B, ATP2B3, ZNF512B, PIWIL2, OAF, RUNX3, TLR5, HAPLN1, S1PR1, GGACT, CYP3A7, KLF15, AKR1B10, ZNF624, WFDC3, SCX, CALB2, TMED6, CPA4, CBX8, TRIM54, NDNF,
APBB3, APBB1, TMEFF2, P2RY11, PLEKHN1, STAT5A, TLL1, TIGD6, RHPN1, ERICH5, BTN2A2, TGFA, NLRC4, SYN1, EFCAB6, GRK7, AQP5, TSLP, PABPC4L, CLRN1, CDHR3, SCML1, RTBDN, SCARF1, EMILIN3,
PDGFC, PRTN3, DND1, ZNF497, HPCA, MMAA, SERPINB5, ADCY2, ABI3, PYY, TMC5, LRRN4, ALOX12B, SMPD1, SLC17A9, FERMT3, STRA6, NFKB2, LRRK2, TRHR, KLK13, WBP4, ZEB1, MLIP, LRRC17,
MAPT, MKNK2, MXRA5, BROX, EPHA3, SMIM19, PLD6, DDIT3, CLCN7, KRTAP13-4, APOA1, LCA5L, SCTR, OPN1SW, TAS2R40, PGM5, FRMPD2, GABRG3, RGPD5, PSMA8, RPS6KL1, CCDC74A, MAN2B2, ZBED6, EBI3,
VCX, IKZF1, PODNL1, FAM110D, DCHS2, PNMA3, NR4A3, CAMK1G, SAXO2, RNASEL, TMEM167B, NTMT1, ST8SIA4, FAM81B, SFN, PPEF2, TMEM132D, ZKSCAN2, BOLL, VMAC, ZNF471, SMYD2, COL11A2, GABRD, DTWD1,
TTYH2, BMX, COL28A1, ALAS2, PCDHGB4, ACOX2, ALPK1, FOSB, ZNF382, RHBG, PSORS1C2, ZNF211, LANCL2, FAM47E, DNAJC28, KRT8, DAND5, CABLES2, METTL15, MELK, DBR1, GIT1, PTPRN2, EIF2S3, ABAT,
EHMT2, BMS1, POLA2, HAGHL, ATAD1, SUFU, ADAR, MPHOSPH8, ABRAXAS1, C8orf82, NRBP1, ANKRD40

Decreased expression (203):
RAB8A, ZNF844, NBPF12, XRRA1, TBC1D9B, ENPP5, MAP3K10, DIS3L, ZNF480, GRK4, ARHGEF39, MYRFL, IL13RA1, PEMT, CLK4, PET117, TPRKB, STARD13, TEFM, SYNDIG1, NRCAM, KIAA2013, SLC2A4, ESPN, NLGN4X,
TLCD3B, YPEL2, HSF2, MXRA7, KCNS3, RNF24, KIAA1586, ZFYVE26, SYT16, TOMM5, SLC25A33, KPTN, ZNF230, SLC5A4, VIPAS39, ALK, NPR1, XDH, NDUFA8, ZNF747, MED25, SLC26A8, SFXN5, SLC30A5, ESRRB,
TNFSF11, CSMD3, EDEM1, MICALL2, SCARB2, CEP19, CRB3, NXPH2, PMFBP1, FLYWCH1, ADGRE2, SLC30A8, ZNF287, TMEM115, ZNF681, SYT13, LSM11, AP1G2, ZMYM6, SLC2A6, MALRD1, DUSP4, PLEKHA2, ESS2, KMT5C,
WHRN, PLPPR5, CFAP161, GCNA, BRMS1, GPR139, ARHGAP10, C19orf73, FER1L6, DPF3, ZNF431, MAP1LC3A, DRC10, COX6B2, NPHP1, CUL7, CXCL17, CDK2, KCNAB2, FKRP, COG1, SH2B2, MRPL38, SPDYE21, CUBN,
SIDT2, CNOT12, EVA1B, PLBD2, CHFR, VILL, NEK8, CCDC8, SKAP2, CCDC88B, FAM78B, MTO1, ALAD, NRN1L, MAPK12, FBLL1, GREB1L, RADIL, ANKRD65, DNAJC12, TTC23, ILF2, SHANK3, PCSK6, ACTN3,
KCTD18, RAB27A, SLC38A5, ERF, PRUNE2, ARL2, RWDD2B, NFS1, ERCC5, NIPAL2, SCRN2, TIGD4, VWC2, ST8SIA1, LARP6, CORIN, EXOC8, PDE8B, WRAP53, ANK2, SNAI3, SETD7, IBTK, DZIP1, DMWD,
MAPK8IP1, CCDC30, INPP5E, PFDN4, REEP6, ANXA6, GPATCH3, DBP, MTREX, CDK5R1, SLC36A1, TLL2, ZSCAN32, HRK, COMMD5, PTGR1, TTC12, RENBP, TUBA4A, C17orf67, ETAA1, TRAFD1, ABTB3, APOLTP, HSPA9,
ILDR2, SYTL2, ADCK1, NDC80, PID1, SCGB2B2, TLE3, TVP23A, NOL6, ZSCAN26, POLR2K, MRPS27, COX6C, ZNF761, RAB1A, MRPL36, KAT6B, CPOX, P3H3, HNRNPH2, HMGXB4, DTD2, FUT8, EPHB1, FXR1,
POLRMT, HDHD2, TAF1B

Gene set: RFC2
replication factor C (activator 1) 2, 40kDa. This gene encodes a member of the activator 1 small subunits family. The elongation of primed DNA templates by DNA polymerase delta and epsilon requires the action of the accessory proteins, proliferating cell nuclear antigen (PCNA) and replication factor C (RFC). Replication factor C, also called activator 1, is a protein complex consisting of five distinct subunits. This gene encodes the 40 kD subunit, which has been shown to be responsible for binding ATP and may help promote cell survival. Disruption of this gene is associated with Williams syndrome. Alternatively spliced transcript variants encoding distinct isoforms have been described. A pseudogene of this gene has been defined on chromosome 2. [provided by RefSeq, Jul 2013] (NCBI Entrez Gene Database, 5982)
